# EED

Organism: Homo sapiens
Source: Harmonizome dataset LINCS L1000 CMAP CRISPR Knockout Consensus Signatures
Set type: gene perturbation
Association: gene-gene associations by differential expression of gene A following perturbation of gene B
Measurement: gene expression by L1000 assay

embryonic ectoderm development. This gene encodes a member of the Polycomb-group (PcG) family. PcG family members form multimeric protein complexes, which are involved in maintaining the transcriptional repressive state of genes over successive cell generations. This protein interacts with enhancer of zeste 2, the cytoplasmic tail of integrin beta7, immunodeficiency virus type 1 (HIV-1) MA protein, and histone deacetylase proteins. This protein mediates repression of gene activity through histone deacetylation, and may act as a specific regulator of integrin function. Two transcript variants encoding distinct isoforms have been identified for this gene. [provided by RefSeq, Jul 2008] (NCBI Entrez Gene Database, 8726)

Increased expression (250):
IFI27, CXCL8, TUBB6, CA2, DNAJA3, ISG20, ATF3, EIF5A, ABLIM1, S100P, PI3, XIC, CXCL12, ID3, AKR1B10, EDN3, THBS2, GPM6B, S100A7, CRABP1, TNFAIP3, RELB, CDKN1A, SPRR3, ANXA1,
ROBO1, KRT13, THBD, ELF1, NRN1, IL32, MT1F, CD200, ABCC5, MCL1, F2RL1, FXYD3, SGK1, HEY1, EIF2S3, CEMIP, IKBKE, SPRR2B, CEACAM5, CLIC5, FABP7, PLS3, IL6ST, SPRR1B, CXCL2,
HSPD1, ASCL1, MT2A, GPR137B, CLCA4, KLF6, LGALS3BP, LY6D, RBMS1, MT1X, MT1HL1, KRT6A, MYO1C, SLC12A2, MIR22HG, FABP5, TRIM22, CXCL5, PMAIP1, ERGIC2, ID1, SAT1, RASSF2, KLF4, C1S,
MT1H, ARID4A, SPRR1A, DAZAP2, TAC1, MAP1LC3B, DMAC2L, GCH1, IGFBP2, ME2, FABP4, LMCD1, DSG3, KRT81, FCGBP, TUBB2A, NAB1, CLTB, MRPL18, CLDND1, GPRC5A, MT1G, ADD3, RCAN1, RBM34,
TNFSF10, FOSB, YIPF6, SLC26A3, PADI2, PTHLH, IFIT3, KRT6B, TGFBR2, ACKR3, DNAJB9, PEX2, GABARAPL2, MAGT1, MRPS28, FOXO1, COQ10B, TPM4, ZMAT3, SLC35A5, CYB5R4, PSMA7, LMO2, SERPINB1, MAGED2,
CRK, LUM, CRYAB, BAMBI, BMP7, TM4SF1, SMPDL3A, KLK10, DAXX, AREG, SLC16A1, ACTB, CRIP1, DDX21, CCN2, YIPF5, GPA33, PLP1, OLFML2A, HOXB7, GBP2, CLEC2B, SERPINB4, RCN2, TMEM59,
ATG5, MAB21L2, STX7, PALLD, RIPK2, GLRX, TRAM1, SP110, HSPA1A, IFNGR1, LY96, LYRM2, SGCE, FABP1, STOM, NFKBIA, ATP6V1H, CDH2, IGF2BP2, BCL2A1, STAT3, SH3GLB1, ADM, FZD6, TFRC,
FGF13, ALDH5A1, ATP6V0B, CTTN, HACD3, HSPB1, BEX3, TPBG, CREM, RHCG, PRKCQ, TAGLN2, ADAM17, MARCHF3, B4GALT4, CHMP1B, ZG16, CFI, ID4, SELENOT, ATP6V1G1, MT1E, AP1S1, KDM3A, DEFB4A,
GATA6, CD27, MME, ERP44, RPP40, SERPINB8, GGH, FAIM, GHITM, MRPL19, TYRP1, S100A10, PON2, ITM2C, BEX4, DEFB1, B3GNT2, HSPB8, SCNN1A, UNC45A, RAB29, EDNRB, PRKCH, TPD52, PNO1,
GUCY2C, AOC1, GLTP, NDUFB5, PLAUR, EMP1, ITGA6, CASP7, OPTN, RETREG1, TOX, IL1B, OSTM1, C1orf54, TMEM45A, MCAM, FYB1, ELOVL1, TP53I3, IMPA1, CD59, ATP1B3, HERPUD1, PDE4B, RMND1

Decreased expression (248):
RPS4Y1, KDM5D, APOD, DDAH1, FASN, TPSAB1, NFATC3, GNA11, CYP1B1, ACSL1, LTF, RTN3, IPO13, EIF1AY, P4HTM, DEGS1, IGFBP1, SLC37A4, ZBTB18, VTCN1, DDX3Y, PLXNB2, RERE, NXN, ANPEP,
AMH, CCNF, PLCB3, CCDC92, KIF20A, PLPP3, MLPH, DVL1, ADCY1, LMNB2, ELN, ACACA, WDR7, TBCD, CAMKK2, FST, MCM5, MACROD1, SETBP1, ADAM9, TBC1D16, KIAA0930, RXRA, PAXIP1, ARID1A,
LPCAT1, FEN1, AKR7A2, EML3, PAN2, PIP, INTS1, TIMM22, KRT7, TMPRSS4, POLR2L, ESPL1, PXN, DPM3, EIF3B, CIT, PRRC2A, PNKP, ABHD2, DGS2, PIP5K1C, SMARCA4, PRKCB, CP, GUSB,
MEIS1, TSPAN4, DPP4, PTN, HMG20B, RPA1, TTC38, POLD2, PDGFC, NCAPD3, CAMP, CDC42EP3, GTSE1, PRPF8, DPYSL2, TRRAP, LGR4, YKT6, FTH1, SLC4A2, KIF1B, MIOS, DNMT1, PIEZO1, SKIC2,
SPRED2, CLGN, DENND4B, VARS1, TGM2, SLIT2, TECR, NPY, CRYM, NSD2, ALOX5, FOXM1, FXYD2, COLEC12, RAPSN, CADPS2, EHMT2, RBPMS, H2AX, OGFOD3, PTP4A2, TMC5, MCM7, SLC1A3, PLD3,
CDK5RAP3, FBLN1, KIF15, HMGB2, POLE, NAPA, BCAT2, AKT1, GRAMD4, SUV39H1, INSIG1, NUDT1, CBX5, NISCH, LOXL1, LGR5, BIRC5, MAP2K2, TRPV6, RACGAP1, IPO9, SLC7A8, DGKZ, FAM149A, TOP2A,
WNT5B, PPP1R14B, EIF4G3, BCL2L1, ST18, SEC16A, GALNT11, CRISP3, DAPK1, MAMLD1, SMYD3, CXCL9, TIMELESS, USP7, WIZ, FCGR2B, BASP1, THAP12, LBR, CAMK1, DEAF1, RBM10, DKFZP586I1420, AKR1C3, SAC3D1,
ACADVL, NUSAP1, CHI3L1, EXPH5, CD320, CDT1, SCGB1D2, TRIM28, ABCC3, ARHGEF12, CCR2, CNPY3, SNRNP70, TMEM109, LDOC1, CPSF4, TACC3, UAP1, CUX2, B4GALT3, PRC1, FARP1, SETDB1, MEIS2, IQSEC1,
NKX3-1, MPRIP, DBF4, RPRD2, TGFB1, COL4A3, DHX30, SCGB2A2, ESRP2, MAOA, RBM47, PIAS3, PILRB, SPAG5, PLEC, AZGP1, ARHGAP22, ZMIZ1, MYB, NR2F1, EFNB2, MYO5C, MRPL12, CENPU, EIF3L,
ABCA2, GEMIN4, DDX39A, KANK2, NVL, FAAP100, PI4KA, GNA15, RAMP1, HIP1R, SLC38A10, VPS37C, VPS51, AKR1C2, PPP1R26, ARHGAP33, C6, SIX2, ARAP1, DDX11, CCR1, PDE4A, ZNF395

Link: https://ncbi.nlm.nih.gov/gene/8726
